# SA-1458306

Organism: Homo sapiens
Source: Enrichr library LINCS L1000 Chem Pert Consensus Sigs
Set type: genes differentially expressed after treatment with a drug or compound
Resource: https://maayanlab.cloud/sigcom-lincs/#/Download

Up-regulated or higher (245):
CYP2J2, KRT20, AIDA, WLS, PLSCR4, GPR37, CTNNAL1, DHCR24, COPB2, IFIT3, CD36, TNFAIP6, SEC14L1, CCNB1, IFIT2, TM4SF4, CHI3L1, MX1, ITPRID2, NMI, PELI1, WNT5A, OPTN, UGT2B28, ANXA1,
MBOAT7, VPS28, IFI6, FNBP1L, AZGP1, UCP2, COL11A1, GUSB, ELOVL2, RGCC, IFIT5, RGS10, EIF2S3, GLA, OAS1, PSME1, GALNT7, SAR1B, SLC39A8, SCGB2A2, PSMA7, TNFSF10, OAS3, SLC1A3, ZMAT3,
FABP7, CTSZ, TBC1D9, IRF7, COL3A1, OSBPL11, CHL1, GOLM1, ZFPM2, ZNF281, IQGAP2, ZBTB18, NQO2, ECPAS, KLK5, HERC5, CLCN3, TFR2, MAPT, KCNN3, ABLIM1, FABP1, DDX60, CNDP2, ERAP1,
SCUBE2, ANXA10, ZNF91, MOAP1, PLAAT4, LAP3, CFI, CA2, CDKN2A, NAA15, YIPF5, TXNDC9, ERBIN, STON1, NAT1, S1PR1, WT1, DLX2, MSH6, CASP2, TTC3, PLEKHF2, MYOF, SLC26A3, HAUS3,
SEL1L, GATM, CRABP2, NUP85, CUTA, AHNAK, TGFB1, TPD52, SLC4A4, EEF1A2, IFI44L, CFB, HMGCS2, RAPGEF2, LGALS4, ZKSCAN1, IFIH1, OASL, LGALS1, ESR1, PDPK1, BBOX1, CLC, PPP3R1, TPM2,
SCD, RUFY3, PDGFC, SLC25A46, PTP4A3, HOXB6, LYPD1, CYBRD1, IFIT1, ABCC4, IFRD2, ALCAM, MAN2A1, STAT3, MX2, UBE3B, GRAMD1C, EIF5A, UGT2B17, SPINK1, FUT8, ARHGAP29, HSDL2, HSD17B6, CALCRL,
TMED5, ACSL1, FGFR3, SCARB2, TMEM259, OAS2, TUBB2A, RSAD2, SLC75A1, BAX, FBXW7, MGLL, LST1, CD59, SPR, ISG15, PCYOX1, SAMSN1, IDE, TM4SF1, KLK7, LTF, COLEC12, COL10A1, LRIG1,
ZSCAN31, IFI44, XAF1, ACOX1, SPON1, HACD3, PLAT, GFAP, ASRGL1, LAMA4, PMP2, CFLAR, RBP1, SORL1, ANXA3, SLC16A1, PLBD1, GRIA2, SPARCL1, PDCD4, FBP1, AKR1C3, SPTBN1, MRPS16, GASK1B,
SFRP4, MARCKS, SLBP, FOXF1, EIF5B, LGALS3BP, DMD, GKN1, ATAD2, PALMD, CNOT4, HNMT, DNAJA3, GUCY1A1, ALOX5, SPARC, NR2F1, HHEX, ITGA6, SERPINA3, ZEB1, PDLIM3, SLC1A1, IL15, SOWAHC,
HAT1, JCHAIN, GLUD2, CASP10, KCTD12, IL6ST, LOX, ZNF586, FTH1, TUBG1, FKBP5, CD93, DIPK1A, UBE2H, PLK2, QDPR, FABP5, PTX3, ARHGEF3, CDC42

Down-regulated or lower (245):
AGAP1, RBP4, MAGEA1, CCDC92, MXRA7, POLR2K, TNS1, LYPD3, UPK1B, PNISR, MAL, CDC20, S100A7, EWSR1, KRT17, CCN3, CALML3, S100A14, TPD52L1, AKR1C2, DSP, EYA1, TM9SF2, CHRDL1, ISLR,
KRT6A, AMOTL2, CD163, GPX3, PKP1, KRT7, NOTCH3, CD4, CDH1, CD200, TMEM45A, HLA-DPA1, ALDH3A2, SLC6A8, PKM, NRIP1, RPL10, CHMP4A, CXCL12, LTBP4, COCH, SNX6, DYNC1I1, PPIB, UFM1,
CCL13, CSTA, FGF9, NKG7, S100A9, CRISP3, COMT, BACE2, REV3L, SLC19A2, MFAP4, PCDH9, ECM1, LONP2, ATF1, SPRR3, GPM6B, KRT19, TPSB2, S100A13, ADAMTS1, SPRR1B, PCP4, SEC23B, KRT6B,
UBE3C, GCH1, MYLIP, C1QA, INAVA, S100A8, MFGE8, CAPN3, GAA, SDHC, VEGFA, GLS2, ATP1B3, BCL2L1, WSB2, MICAL1, OSR2, ADCY1, EPHX1, SASH1, CD8A, ACKR3, HLA-DMB, CES1, CCN5,
KRT15, ASXL2, MYOC, AOPEP, TAX1BP3, CCN2, HSPA6, WFDC2, F13A1, PLCB4, ARGLU1, HOXC10, AK1, GZMB, S100A2, TNC, PDLIM2, LAD1, ZNF331, CTSC, TGFBI, LAMC2, CHAC1, CCN1, ODC1,
SPRR2B, ADGRG2, LETMD1, MAGEA3, MED15, XPO7, GZMH, ANGPT1, DACH1, GALNT14, FGG, HDDC2, SHB, MPRIP, TASP1, CCL19, CLDN7, KRT14, SETBP1, FERMT1, DPT, GSTA4, ATMIN, ANP32E, MUC4,
HDGFL3, RIMS3, NDRG1, SNAI2, KRT16, PRKCB, CXCL9, TLN1, SREBF2, TDG, PLCB1, COL21A1, APOD, RGS16, XCL1, AUTS2, MNAT1, RRS1, ARG2, HLA-DQB1, SPART, RAB25, STK26, G3BP1, PERP,
CLDN10, MUC5B, KIAA0930, MAF, VSIG4, COL14A1, REEP5, ADIRF, STC2, SIK1, CYP26B1, EPCAM, ST6GALNAC2, MAGEA12, SPRR1A, AHNAK2, COMP, TIMP3, XYLT1, SLIT3, GZMA, NSMAF, TNFRSF11B, PARL, CYP4B1,
PAN2, TRIM29, RPH3AL, SNX7, ZNF266, NRN1, CLEC3B, CD248, TAGLN3, NTRK2, TRIOBP, PFDN2, SIX2, GPNMB, RNF167, KRT5, SRD5A1, PRPS2, CCNB1IP1, IFT27, NR0B1, DPYSL2, PHACTR2, HMGB3, DPM1,
TPSAB1, SYNE1, SLC2A3, SERPINB2, GSTP1, MAGEA6, RAB38, SDC1, MAGEF1, KRT13, FADS1, GSE1, MS4A6A, LPAR1, SERPINF1, C1QB, CD9, OPN3, SEMA4C, GTPBP8
